Set: CRCGN015_MCF10A_48H:J16
Species: Homo sapiens
Database: Harmonizome dataset Carcinogenome Chemical Perturbation Carcinogenicity Signatures
Description: n-(1-naphthyl)ethylenediamine.2hcl 100.97 um perturbation at 48 h in MCF10A (Carcinogenome)
Set type: small molecule perturbation
Association: gene-small molecule perturbation associations by differential expression of gene following small molecule perturbation
Measurement: gene expression by L1000 assay

Increased expression (1000):
SLC18A1, SYP, WIF1, LGMN, THRB, SLC38A7, GPR63, FGF1, ZFP91, ADARB2, IL19, BCOR, NOSIP, PSKH1, ICAM3, BTNL2, TNF, ZNF132, SPTBN5, CABP5, FICD, KIR3DL3, ZNHIT2, HMOX1, SLC24A4,
GEMIN7, TFDP3, FEV, OR2H1, PTPN6, GPR176, TET3, DYRK3, EMC9, PLA2G15, SCN8A, ETV3, TMC7, DNAJA4, GRIN2A, BFSP1, HYDIN, GPATCH3, MYCT1, FCGBP, PRMT7, DHX57, CCNJL, INHBC, GTF2IRD2B,
ADCYAP1R1, SIX6, ZMAT4, TBX21, ZNF175, ZIC3, TLR4, PLEKHA4, SPAG4, BEST2, IMPG2, PAPOLG, TMLHE, KCNQ3, CADM3, MINDY1, CNMD, PHAF1, RBMY1J, ZNF227, TLR6, SLC1A4, CBX2, P3H3, TEX15,
CCDC86, UPK1A, SLC26A1, GABRB3, PGLYRP4, MLLT1, SPHK2, ASGR2, KLK15, PCDHA10, ATOH1, ATP4A, CNNM2, SLC43A1, FN3K, GFRA4, WRNIP1, MSI1, CNGA1, ZNF225, CCR2, ZNF343, ADAM30, ANXA9, ODAD2,
UNC5C, ZNF549, SLC22A13, STK38L, ALLC, PPIL6, TUBA8, FSHB, ABCA6, B3GALT1, OR1A2, OR1E2, SALL2, CD101, LBX1, GFRA2, LHX3, VPS50, LGALS12, GHRH, MYH15, SAMD4B, STK32B, PYHIN1, SHFL,
SLC39A2, CHAC1, GNAT1, ANKRD44, DCP1A, CHRM2, TNFSF8, ERN1, CLDN6, DNAH2, PNKP, KCNJ9, KCNA3, GDAP1, SOX3, SYNE3, HAND2, TRPM8, ADPRH, PLGLB2, CA5A, OTOR, SCN4A, EFCAB6, ADAM20,
CCDC9, GNB3, PGPEP1, POU4F1, CASR, KPTN, NEUROG3, CBL, AGTR2, CCDC71, SYNGR4, KIF5A, DOC2A, C8A, TAF6L, GDF5, EDA2R, CAB39L, HOXC5, DIPK2B, GNGT2, ZNF93, CEACAM4, GHRHR, BIN3,
FAM174B, KRT38, CXCR4, RASA3, BRSK2, CDH20, HTR3B, OR7A17, CCDC82, ARC, DENND4A, MTNR1A, MARCHF3, HOXC11, MC5R, P2RX4, SLC17A7, F12, HOXC8, FRY, WASHC5, SYN1, EEF1AKMT4-ECE2, FYN, SHC3,
MYL2, RFX1, PAMR1, CIBAR1, HOXA2, MYBPC2, CINP, PLEKHH3, ZC4H2, ITIH4, RDH16, PCDHGB6, BEAN1, AMPD1, LEFTY1, RCBTB2, IFT46, CLEC1A, BRD9, SLC8A2, ATP2A1, CACNA1E, MYL11, PCDHGC3, SGPP2,
IL36A, EFNA2, ZBTB39, RRAGB, BMP15, ADH1A, GJA9, TEX13B, KIF21B, FMO3, CZIB, AP3B2, WRN, ITIH1, CAPN5, COL19A1, CRYBA2, GJD2, KCNA1, SLC5A7, GOLGA6B, USH2A, MYH7, SLCO1B1, ARMCX5-GPRASP2,
DBNDD1, LBP, RAD51B, NYX, IFNA13, RPUSD2, PRDM16, TEF, KIT, APOBEC2, TRPM6, MAGIX, ACVRL1, NTN3, PARP11, NEUROD2, TBR1, ZNF668, ZNF276, OR7C2, GNG3, MYOM1, COLEC10, WNT11, FAH,
ST3GAL5, RAB43, ARID3B, EML1, WHR1, PLCB1, GJB4, RGL4, PRKCG, LOC128966601, MTSS2, CCDC181, ACADSB, SERPINB9, PDE1C, TPM3, ACTN3, H2BC6, KCND1, AKR1C4, TPO, SLC9A3, B3GALT5, CLDN9, S1PR2,
FRMD1, TAF13, CACNG2, PCDHGA11, GPR25, KIF17, RAB3D, HTR1D, NOL10, BRINP1, STK16, OR3A2, TRPM2, RAB15, CDKL3, MCHR1, INCENP, TOLLIP, UGT1A10, FAM234B, TRMT9B, KLRG1, NEU2, TLX1, HTR1A,
BMP10, CD5L, OBSCN, DAO, FGF5, PCDHB12, GABRB2, TLN2, TTLL1, HTR1E, ACSM1, LOC128966586, CATSPERH, PCDHB3, ADGRF1, PRKCE, FKRP, PLA2G4C, NTHL1, LGI2, GLRA2, GLRA1, MAP3K8, VCY1B, ZBP1,
DRD5, FGGY, HSD17B2, ABCG4, ZNF507, KLF15, IL23A, PLSCR2, INSM1, RDH8, GRID2, RASA4B, ARR3, CCR1, MIMS2, CCL15, YOD1, DNAAF3, CDX4, GLT8D2, SLITRK3, GRIN2D, ST7L, RARG, PSORS1C1,
EIF2B4, LFNG, KCNJ10, PDE6A, SGF29, KCNC1, AQP8, PLA2G2E, KCNJ4, PPFIA3, NFATC3, C8B, FGF17, BARX1, NEFM, IL25, GPR143, CNIH3, GSTZ1, EFR3B, ABI3BP, KCNQ4, CSF1, ST8SIA3, NMBR,
WSCD1, SCARF1, SNTG2, FOXH1, PAX3, SALL1, CXCR1, POMC, SEC14L5, RRH, CRYGD, EDN2, LRIT1, RAB26, PPAN-P2RY11, GALK2, SLC16A8, LIPC, WDR73, AVPR2, OBI1, NALF2, TNNI1, FSHR, L1TD1,
KCNH1, TRHR, UBE2A, STMN3, PRKCQ, COLQ, SLC25A38, OTUD7B, RAPGEF1, LY6G5C, GRM6, SLC2A10, RENBP, GAGE1, OR10H3, KCNJ6, ZNF696, SHH, HAO1, ST8SIA5, TRIM46, NGF, TREM2, CAMKMT, AOC2,
RET, KIR3DL2, PNMA2, ABCB1, TBC1D30, MC4R, SMU1, GNAT2, NKX2-8, CLEC5A, KCNH4, GPATCH2L, FPGT-TNNI3K, CBFA2T3, KPNA5, NANOS3, SLC12A9, SLC38A12, TMEM143, CRYBA4, OTC, BAIAP3, TMEM156, NHERF4, PLA2G2F,
ADAM11, SUV39H2, KRT35, GABRQ, KCNK10, HCN2, CIITA, FRMPD1, KRT32, LIM2, OVOL1, NMRK2, KCNB2, HEYL, SLC14A2, MRPS18C, ETV5, STX1A, PKIA, SRY, GPR31, POLD1, CABP1, TBC1D17, NHEJ1,
PPP2R2B, NTSR1, KRT33B, TCEANC2, MC2R, GFOD2, TBX1, MYOZ1, LUZP4, VRK3, PPEF1, HBA1, SHOX, OR2W1, ATXN7L1, TOM1L2, CSF1R, RXFP3, ADORA3, ADAMTS12, MKS1, AK5, OR2S2, NRL, TACR3,
HSPA2, FOXB1, KLF12, CD207, WDR55, CD1C, CPEB1, GRM7, COLGALT2, PLA2G3, MOCS1, BET1L, BMP4, CMA1, ETV2, WWP2, TMEM223, MUC3B, ZNF778, PON1, CYP11B2, CST8, AGPAT4, MTMR10, SLC13A2,
LHCGR, DCAKD, VAV1, CNGB1, KCNJ14, OR12D2, SERPINA7, CNPY3-GNMT, ZNF629, KLK14, NPY4R2, TSHB, SIGLEC5, DOK2, PLG, TRDN, ZP2, THAP3, CENPO, SCN5A, RBPJL, PRR3, HTR1B, P2RX3, LONRF3,
SIGLEC9, TBCE, TNFSF14, FGL1, OR7C1, C8G, PMCH, CYP2C8, FCGR2B, CACNG3, ONECUT1, PSME3IP1, PREX2, GML, MROH9, TMPRSS6, GRM2, PRRG3, DCHS2, UNC93A, TAS2R8, RPA4, IFNB1, ACE, CCDC25,
FOXJ2, GNRHR, ITGB1BP2, CASQ1, TULP1, CERS4, KPLCE, ZNF202, PSPN, ZNF74, IL9R, SPRING1, SLC38A4, NOX3, TM4SF5, ZNF35, MYOZ3, GRIA4, ZNF286A, AANAT, NEB, DCC, SSTR1, KRT83, SLC17A4,
RGS17, TAAR2, CAPN9, ZBTB44, DDX19B, GUCA1B, OPRM1, HCRTR1, CCN3, SSBP3, ARHGEF9, WNT6, GRIK3, NPAS1, SARDH, PRAMEF10, NEUROG2, FAM204A, PCDHB8, GNB1L, BARX2, MED31, MTA2, EIF5A2, ABCA1,
TNFRSF10D, SLC2A14, PHKG1, F9, PPP1R14D, VENTX, PAX1, TSPY2, SLC2A4, PRODH, PTPN21, SIRT6, SPOUT1, POU5F1, IFNAR1, CDC14A, CRX, CTXND1, GPR21, MAGEL2, PDE12, GNG13, BSN, RHEX, RNF25,
TDRKH, ZNG1A, UCN, KCNJ5, CYP2E1, CAPN11, ZNF222, TAS2R3, TBX10, SOX21, ZNF221, KLHL4, CPSF4, MYH7B, NTN1, BPY2B, CHIA, FGF22, NRXN3, ZBTB33, SAP30BP, TSBP1, FAM163A, ZNF444, KCNV2,
CALY, BCL2, FOXO3, ANO2, BMP3, FMO5, MYH2, SWAP70, DRD3, PCDHGB5, AIRE, SRCAP, PAFAH2, CATSPERG, BEND5, ADTRP, SEMA7A, DGKI, HOXB8, ATPAF2, ABCD2, DPYD, JPH2, TM6SF1, RLBP1,
UGT2B4, CSRP3, OR1D4, CCIN, CYB5B, SMG9, USP19, LIN28A, CEBPE, ASCL3, SMUG1, SV2A, ATP8B3, ZNF3, MAGEC3, ACTR8, LIPF, TAS2R13, MYH1, KCNAB3, BMP8A, PRKRIP1, KCNE1, CTNND2, HS3ST3B1,
SORBS1, SYT13, HEY2, SLC17A2, ADAM2, SPICE1, VPS33A, TAS2R10, KALRN, TRIM49B, CRAT, MPIG6B, TAS2R16, EPHB6, NTF3, GJC2, RCVRN, CEP41, SH2D4A, NHLH1, ZNF154, GUCA2B, POM121L2, CDY1, FOXC2,
CX3CR1, KDM8, FGF14, MYBPC1, PTTG2, OR2F1, AMELY, ZNRF2, PFKFB1, ZBTB7B, JHY, PRH1-TAS2R14, VSIG10, CFHR5, RGS6, CABP2, CRYGA, GH1, EDA, GRAP2, CER1, ELAVL4, REEP4, ABCB11, ZFR2,
MASP1, CASKIN2, CD180, DKK2, PCDH8, PTPRJ, ZHX3, SIRPA, AKAP5, XCR1, KIAA1549L, CETN1, CHRM4, HSPB2, SNTG1, GK2, DFFB, TMPRSS5, DPP6, ANKRD37, CNTNAP3B, ARID3A, ATF7IP2, CASP2, BFSP2,
FNDC8, GID4, FOXD2, DCTN5, SCTR, HRH4, SERPINF2, SH3TC2, PDE6H, XPO7, TEK, ABCB4, SERPIND1, ZNF324B, RASAL1, FAM90A1, HPGD, PCDHGA9, TRAIP, ATXN3L, RNASET2, OLFML2A, KMT2D, PPP4R3B, GHR,
HRK, KCNB1, NEURL1, H1-1, MAPK8IP2, KIAA0930, STIMATE, GPR50, ZNF550, FAAP20, NFASC, CYP3A7-CYP3A51P, ANKRD34C, APOF, CHRNA1, PIWIL2, DLGAP2, DMWD, FOXA2, ZNF200, MYL3, SIRT4, ENTPD2, SFMBT1, PTPRR,
IFNA2, TAS2R4, OPRD1, POU6F1, SLC35G2, MAP3K19, INSL6, TERF2, TBC1D8B, TLR8, SPINT4, HPX, PRSS16, NR6A1, RPGRIP1, CACNB1, KLHL11, SLC2A3, SLC68A1, OR12D3, PLEKHO1, CNTLN, CFAP68, ADAM21, RAVER2,
KRT9, KCNQ2, CLEC10A, ABHD14A, AMBN, PCDHB1, ZNF155, AVPR1B, DDX25, NRCAM, WFS1, SSTR2, N4BP3, NLRP3, CNGA3, CACNA1B, OR1A1, RPAIN, CCDC177, PCDHA3, NRF1, CRHR2, CFHR3, GRIK4, MIER2,
CCL3L3, COL5A3, SPMAP2, CCL16, SLC4A8, XIAP, COQ6, ANKRD2, TEX12, GRPR, IFNA8, RASA2, ZFHX4, RPL3L, SARM1, TNKS, PSMC3, LGALS13, GPR85, OR10J1, VAC14, RAP1GAP, MAPRE2, LRIG2, TREH,
SIRPB1, IFFO1, ZNF157, TNNC2, GRK1, WNT8B, MATN1, ACVR2A, PRR36, LILRA1, INSL5, S1PR5, TCP10L, CADM4, SNAI1, NPBWR2, CATSPERB, PTPRN, GNA14, DGKG, TTC22, CHRND, ZNF473, SCN2B, CA3,
LIN7B, MOCS3, KIF26B, CNTFR, MAPK11, CAMKV, TLX2, ULBP1, HMHB1, PCDHGA1, ATF7, IFNA16, ZNF254, ORAI2, SLN, ROBO4, MS4A2, PRUNE2, GPRIN2, GH2, EYA3, MAN1A1, ZNF235, TLL2, BCAT2

Decreased expression (1000):
PCNA, SLC35F2, DCK, RGS2, CAB39, NCOA4, CTSL, STAMBP, CBX3, MT2A, KRT14, TM9SF3, ANXA3, PYGL, BIRC2, ASCC3, EBNA1BP2, TUBB6, DSG2, SLC25A46, SERPINE2, IDH1, SACM1L, XPNPEP1, CLTC,
CDK7, MSMO1, OAT, MYC, MCUR1, IARS2, DECR1, TMEM14A, GSK3B, ANXA7, RBFA, UROS, LRP10, HDAC2, SMYD2, AKT1, RAI1, KIF5B, DDHD2, INTS12, ELOVL6, WDR12, YME1L1, LRPAP1, TIMM9,
PSMG1, TSPAN3, PLS1, IDI1, CCT6A, ACTR10, CDPF1, KLK11, PPIC, KRT17, ETFB, UTP3, TBCA, RNASE7, TASOR2, MAPK13, HSPA8, OXCT1, NPTN, KIFBP, GTF2A2, GOLGA4, UFM1, PIGH, PGRMC1,
ACSL3, TWF1, PDCD6IP, CMC2, S100A14, RDH11, ATP6AP2, PDGFC, COPB1, NDUFS1, CAV2, HIGD1A, REXO2, JPT1, CHPT1, TXNDC9, PSMA4, PFKP, LDHB, LUC7L3, VPS26A, TSNAX, YAP1, CHMP4B, DDX46,
ATMIN, IARS1, FKBP3, ACOT9, LAMC2, SDHB, FASTKD3, SYNGAP1, MIDEAS, MTPAP, LDHD, DRAP1, FBXO7, EPRS1, RNF103-CHMP3, LYPLA1, LAMA5, NCKAP1, MRPL12, RXYLT1, DNTTIP2, LGR4, SSB, NDUFS4, HNRNPR,
KRT7, FAM168B, TAC4, XPOT, LAMTOR3, CAPZA2, ANP32B, SLC75A1, BLVRA, LRFN4, FLNA, ATP6V1G1, HEBP1, PALLD, PSMD14, HMG20B, GCSH, OXSM, MOAP1, CCDC6, PSMD8, ZDHHC6, USP33, UQCRC2, NIPSNAP2,
SPTLC1, PARP4, TRIP12, CTSC, CNDP2, KHDC4, BECN1, ZC3H15, SEC31A, IBTK, CKAP5, HPRT1, GLB1, DHX29, GNG10, CNIH1, PPA2, HACD2, DSTN, H2AZ1, DYNLT3, COQ2, PRRC1, FIS1, ATOX1,
MICU2, TMEM168, JTB, CSK, BICD2, ALDH1A3, DAAM1, ERMP1, SKP1, COPS4, ABCE1, ZMYND11, PRKAR1A, ZNF185, TARS1, SLC25A36, NBPF10, KCNK1, ESD, ARL5A, KRT10, DDX5, LGALS3BP, INPP4B, PCBD1,
CD151, VPS4B, RTRAF, CYP51A1, NDUFB3, RNF167, RRAGA, TAF9, ASAH1, ZMPSTE24, HMGN1, YIF1A, AKAP10, UBP1, NOLC1, TAF1D, TMEM106B, ATP5F1E, ACTG1, PRPS2, HSD17B7, SMAD2, POLR2B, SUCLG2, TMED7,
BST2, EPCAM, XPO1, SCD, RBM42, HNRNPF, FKBP9, USO1, MEX3C, COMMD8, MAGED1, UBA3, MARCHF7, S100A6, TMEM135, NUP54, GRB14, NCBP2, MTDH, WASHC3, MYOF, SEC23A, TM2D1, EIF1B, G3BP1,
TJP2, PRMT3, YWHAQ, HSP90AA1, NFU1, CCNI, TFB2M, ALDH18A1, NEFH, TMEM50A, ARL6IP5, CCDC90B, CD81, FN1, RBBP7, OSBPL8, DPM1, TMBIM4, HSPB1, NARS1, CD58, SLC25A32, CYCS, RUVBL1, USF2,
ALG11, MRPL3, R3HDM2, UCKL1, LYSET, CCNG1, AASDHPPT, PTGES, SERINC1, TMEM267, ITGA6, CAPN7, MRPS31, NRIP1, OXLD1, SECISBP2L, AXIN1, RALB, CLINT1, EAPP, ABI1, MGST3, SLC25A24, SKIC8, TUBG1,
NNT, RFK, CAMLG, BMS1, B2M, BZW1, FSTL3, FAM53C, FBXO9, MTIF2, LSM8, GRHPR, PPP3CA, PRMT5, SHOC2, CSTA, SLIRP, CREG1, G3BP2, ANKRD17, NSA2, S100A2, LAPTM4B, ACLY, CETN2,
F3, VDAC1, MPZL1, RMDN1, UGCG, SEPTIN10, PECR, NEK7, NDUFS5, TSEN34, IGFBP7, MELK, SPCS1, UTP20, ITFG1, CAPNS1, GRSF1, SRRM1, PRKAG1, DYNC1LI1, TMEM100, DNM1L, LOC102724428, ARPC1B, CAPZB,
ACP3, RSRC1, NPLOC4, TBCB, PCMT1, GRINA, STOM, KCTD3, NBPF19, HEXB, BAG3, TMEM14B, ROCK1, GET1, ILK, HLTF, CHL1, SKIC3, TARBP1, BASP1, LIN7C, PDZD8, UQCRFS1, HGS, NCK2,
APEH, RPS15A, TNFAIP3, POLR1A, FXYD5, SOX15, BMPR2, PPA1, PLK2, SOAT1, MAPK1IP1L, SMC4, SELENOF, DAG1, MRPL34, ASDURF, MICA, ACBD3, MITF, IL18, UBA2, SIGMAR1, APOO, CLNS1A, LSM4,
CDC123, FLRT2, RNPEP, CDK1, ITCH, SUB1, NDFIP1, IGF2R, COL17A1, NPC2, WAC, CENPS-CORT, DEK, TXNDC5, SLC39A6, MAN2B2, CSNK1A1, MTX1, ADH5, ATP5F1C, LOC128966597, EIF3E, ZC3H7A, LINC02762, DERA,
PLCB3, C1GALT1, SNX2, DDA1, TCTA, TOP2B, BTBD1, AP1AR, PPCS, MAPKAP1, EXOC1, GNB2, RPN1, TPM4, TOM1L1, HSD17B12, YTHDF2, CEBPZ, CERS6, RPS27L, TSPAN1, SET, ARF4, NME4, SH3D19,
MAP4K4, ATP5IF1, CBX1, SLC16A4, ZNF146, BCL10, PRDX1, ATIC, RABGGTA, YTHDF1, COCH, RWDD1, MKRN2, VAPA, TSPAN14, SCML1, NUDT9, ECD, PSMA3, GNB1, PPIG, SLC30A9, RANBP6, PSMD1, BCLAF1,
SEC11A, ACTN4, CXCL13, INPP5F, MTREX, LAMB3, OXA1L, FBXO21, UBE3C, SEMA3C, ESRP1, POLG2, MAPK9, TMX1, GALNT11, DNAJC9, DNAJB14, HAUS3, RDH14, HACD3, SPON1, SLF2, RAB1A, NAA15, PON2,
REV1, BAG2, SETMAR, WWTR1, ITPRID2, SH3BP4, DENND10, PPP2CA, HNRNPDL, MAP7D1, SNRPD3, IMPDH1, SF3B1, ERGIC2, HAUS4, WASHC4, ZBTB11, PBK, PRELID3B, EPPK1, PSME1, EMC7, SMC5, KRT6A, CD320,
NIT2, PPIP5K2, MAD2L1, CAPZA1, MYL12B, DHCR7, FOXC1, VMP1, ZNF302, LSM1, STK26, DDTL, PDCD10, CLCN5, RBBP6, CASK, GSTO1, SPATA20, PSMD12, SMURF2, CYTH1, CISD1, BCL7B, GNL2, PLAGL1,
NBR1, AZIN2, HSPD1, USP1, MYH9, GOLGA7, PTPN3, SMAD5, ACTR2, PIGG, COLGALT1, CTNNB1, GTF2H2C, SAR1B, SUMF2, LAMP2, BHLHE40, TNPO1, XRCC5, SLC30A5, GGNBP2, COX8A, TMEM165, TOP2A, HOXA10-HOXA9,
RCAN2, PGM1, BBX, KIF23, MID1IP1, MTX2, HMGCR, DMXL1, CSE1L, LOC128125822, ZFR, NUP205, MED15, SRP9, KPNA3, KRT81, SKIC2, AIMP1, FHL2, SORD, PHKB, CCDC59, PARP1, TM4SF1, JMJD1C,
LAMB1, ARPC5, CRLF3, OSBPL9, PPP1R8, SUPT16H, CDK2AP1, DCAF6, CTNNAL1, UBB, COXFA4, CTSB, WSB2, SNAPC1, KIAA0232, MRPL39, UPF2, IMPA1, PAK1IP1, FDFT1, DENR, PELO, PITPNM1, VPS28, TAGLN2,
CD47, MAGED2, PTGDS, PITPNB, FZD6, NOC3L, PPP1R12A, ALG5, TERF2IP, CALM1, CLCA2, STX16, ADRB2, AVPI1, AIMP2, CAP1, YTHDF3, DAZAP2, PITRM1, RPS27, MRPS27, CCT3, SRFBP1, IL1RAP, MDH1,
GNAI1, KIF20A, PTMA, PJA2, ATP6V0B, EIF4A3, LIMA1, GHITM, TUBA1B, SPRR1B, HNRNPK, ANKRD27, CPM, ANP32E, SP3, CTSV, CASP7, DCBLD2, EIF4EBP1, CRTAP, XPC, TOP1, MST1R, SCAF11, ZDHHC24,
ING3, RPS27A, TGFBR2, DEXI, KIF14, COMMD3, EIF4E, AKAP11, BCAP29, SNX24, DNAJC13, AFG3L2, ARID4A, CLOCK, PPP1R2, FKBP1C, NOAZFP, ECHDC1, TTC3, CD164, TCIM, ZBTB35, AK6, MACF1, MTMR4,
RPL21, PIK3R1, GZMK, TUBA1C, CAPRIN1, TMEM43, TOR1AIP2, TSG101, ADO, MGAT4B, SUZ12, RAB5A, ACTR3, NEK9, LOC127933115, UAP1, LARP7, GPS1, OLA1, HNRNPA2B1, KIF2C, MFF, FRG1, SYNE2, MTR,
SLC16A6, SLC25A5, ARPP19, ASXL2, IP6K2, ACTN1, EIF4G1, PLA2G12A, RDX, TMCO1, RAB22A, EPM2AIP1, DNAJA1, TMEM184C, PIGF, TMEM126B, RAB5B, SLC46A3, PHC2, PFDN2, CCL19, ZNF189, GNA11, CD55, HSD11B1,
ISCU, KDELR2, CCNA2, RIOK2, ATP1B3, DONSON, GSTP1, LIMS1, SCFD1, CETN3, NEDD8, ATP5PF, COQ10B, EHBP1, EFEMP1, ZNF106, PRKAG2, APLP2, ENY2, MMD, NPM1, POLR2K, CEP55, SEH1L, INTS8,
YWHAB, KDM1A, UBE2K, ITGAV, CSTF3, RPS6KC1, RSRP1, PRDX5, SLC38A10, EMC6, LRPPRC, LPGAT1, TCAF1, MIS12, CALM2, ACYP1, RBL2, SDHC, PNPO, GAPVD1, DKK1, CXCL10, DLAT, NME7, FAM8A1,
UCK2, GPR87, FAM20B, TACC3, HEATR1, SLC25A3, PSMD10, PWP1, ELOF1, DDX50, MYH10, CD99, RBM6, RANBP9, COMMD3-BMI1, VAPB, LIPG, TRAPPC8, SNRPB2, ABCC4, CHD3, NDUFS2, UFL1, EID1, SLTM,
CENPU, NOL7, S100A9, ARHGAP12, ERLIN1, HMGCS1, SELE, RALA, CLN5, SPINT2, PCDHB11, GNAI2, AKTIP, FJX1, SHTN1, SNX4, WASL, DIMT1, ARL4A, POTEF, SLC25A11, NDRG3, MORF4L1, GOLM1, VRK1,
CHST11, VWF, CAVIN2, TMEM33, ATP5PB, GTF2H3, PRDX4, GALNT15, CLTA, RETSAT, PSMB2, ABCB7, CNPY2, S100A10, LYRM1, GALNT1, PRRG1, TM9SF1, SLC22A5, MRS2, PTPN13, DHRS7, IPO7, PSMB4, CXCL1,
TIMM13, IRF2, FARS2, TMEM131L, TMSB4X, TXNL1, CORO1C, NPIPB5, NPY1R, STAT1, PALM2AKAP2, CDC50A, NMU, PAIP1, MFN1, S100A11, BPNT2, RABAC1, ACY1, SLC6A15, DNAJC1, UBE2M, RAD23B, SPINK2, SDHD,
PRPF18, NOL8, HSPA4L, MAT2B, BCAS2, PCMTD2, LBR, PAGE4, HNRNPD, RHOC, EPS15, NUBPL, CTBS, ARHGAP29, MCAM, RSAD1, NLRP2B, FBXW4, FOXF1, ACIN1, RWDD2B, SFPQ, PTPRC, DPY19L4, RNF4,
NPR2, TFB1M, IFT25, DHX15, SSR1, AKR7A2, PRPF40A, PRPF38B, TBC1D4, LMNA, ZNF318, FAT1, LCMT2, KPNB1, SQLE, SMARCE1, SLC25A2, LARS1, RARRES1, MEIS1, WDR43, SSBP1, SNF8, ARFGAP2, MPPE1,
EPB41L2, ST6GALNAC2, SEMA4D, SORL1, CRTC3, GAR1, SMTN, DYNLRB1, RPP38, KRT18, EIF5AL1, NDP, SERINC3, NDUFC1, NPY, DSC3, OSBPL10, FASTKD1, CCNC, TM2D3, CYB5R3, ARL2BP, ALDH9A1, ENOPH1, IDE,
IL6ST, STXBP1, HADHB, SMPDL3A, VBP1, SRPX, ADD1, ITGB1BP1, ERBIN, PAQR3, RPL39, TSPYL1, SFXN3, GTF2H5, POP5, MRPS10, ATP5MC3, FKBP14, SEC24B, SUCLA2, ATP13A1, FERMT1, ACOD1, ZNF587, VPS72
